Lumicolchicine
Homo sapiens, Enrichr library LINCS L1000 Chem Pert Consensus Sigs

Set type: genes differentially expressed after treatment with a drug or compound
Resource: https://maayanlab.cloud/sigcom-lincs/#/Download

Up-regulated or higher (246):
CALML3, DLD, KLK11, ZNF395, FCGR3B, GYG2, LAMC1, TBCE, PTX3, RFTN1, HSP90AA1, NDRG3, CAPN3, LCN2, ATP11B, HSPA1A, MYL6B, PCNA, GATA6, IGHMBP2, EFHD1, EPHX1, QPRT, TUBB4B, MAGEA6,
IL13RA2, ARFGEF1, HMGCS1, PRSS3, STAR, GGH, CDC20, MZB1, DCTN3, NLRP2, ATP6V1D, CENPU, GALNT3, PLPPR4, GZMB, VPS51, CCDC69, CHP1, SERPINB9, CFTR, SFTPD, PDP1, C3, CLIC5, FASN,
LAPTM4B, MAGED1, STXBP6, SELENBP1, PRAME, TSNAX, NCALD, TIAM1, GALC, FGG, MS4A3, LPIN1, VCAM1, HOXC6, CNTNAP2, CSPP1, ANO10, CDC25A, LZTFL1, MMP11, TFPI2, ZNF281, TTLL5, LDB2, CREB3L1,
MUC4, LRIG1, SMYD2, S100A8, GNAS, ALDH3A1, CHPT1, ALDH1A1, RIMS3, ATF7IP, NHERF1, LEF1, MYLK, ITM2C, LYZ, MRPS2, RIOX2, CALML5, CTSV, MYRF, SUV39H1, FOXG1, PKM, CDKN3, CD3E,
ENPP2, STC1, IKZF1, CLEC11A, CST7, XCL1, TMEM164, TPSB2, ADD3, CLC, DNMT3B, AKT3, SERPINI1, LTF, ACSL5, ITGA8, TRIM14, AQP4, TBC1D2B, MAGEA3, ALDH2, CEACAM6, HIC2, GALNT2, PPIF,
CORO1B, EFHC1, FXR1, FPR1, PTGDS, GNAQ, MAT2A, TGFBI, MNDA, CD4, SLPI, TPSAB1, KLK10, RGS4, HSPA2, CCL21, DESI2, GPI, GJA1, UTP3, OBSL1, CXCL13, JMJD6, KIF18B, RAB40B,
OTULINL, RHCG, SMYD3, CEACAM5, MID1IP1, WT1, MICAL2, TPST2, DDX10, FRZB, SPINK5, TFRC, DKK1, F3, S100A11, CS, POLE2, ELANE, TCN1, SERPINE2, SERPINF1, CRISP3, TXNDC9, CADM1, UBE3C,
RCAN2, SCGB1A1, SUZ12, ZBTB16, G3BP1, PLXNC1, MKNK1, CYP4B1, TARP, JARID2, MXRA7, TBC1D31, SCML1, S100A9, NMU, PGAP3, CSTA, AQP3, JCHAIN, SPRR2B, MMP9, TMEM8B, SPRR3, INHBB, SSX2IP,
CNPY3, ZBTB18, PRKCA, C2CD5, ATP5F1B, CNN3, DLK1, CP, FEZ1, ACTA2, XPNPEP1, AMMECR1, COL6A1, S100A7, NDUFV1, INPP5A, PRR15L, CXCL8, SSX1, ADAM19, SLC20A1, ABCC4, S100P, SERPINA1, MARCKSL1,
MAN1C1, BPI, TASP1, KRT19, RRS1, LCP1, TMT1A, PTGS2, IGFBP2, S100A12, COL6A2, FCER1G, TBXA2R, G0S2, LAMP5, NARS2, ODC1, AGR2, CLIC3, SOD3, RPS26

Down-regulated or lower (245):
ABCB6 ABCC3 ABCG1 ABLIM1 ACAA2 ACKR3 ACSL1 ACSL4 ACTC1 ADAMTS5 ADAT1 ADIPOQ AGTR1 AHNAK2 AIM2 AK4 AKR1C2 AKR1C3 ALCAM AMIGO2 AMOTL2 ANXA10 AP1M2 ARG2 ARHGAP32
ARMCX2 ASCL1 ATF3 ATP1A2 ATP2B1 ATP8B1 AZGP1 BCAP31 BCHE BET1 BEX1 BHLHE41 BHMT BMP2 BMP6 BZW1 CALCA CAPN6 CASP2 CAVIN2 CBS CCL20 CD52 CD59 CEACAM1
CHEK1 CHMP4A CLCA4 CLCC1 CNN1 COL4A3 COL5A1 COL8A1 COPA CPE CRYAB CRYBG1 CSGALNACT1 CTBS CTH CTSS CXADR CYP1B1 DACH1 DENND4C DES DIXDC1 DRAM1 E2F2 EFNA1
EGR2 EIF1AY EIF5A ENOPH1 EOGT FABP4 FADS3 FAM174B FHL1 FLNA FLNB FNDC3B GAS1 GATA3 GDF15 GOLT1B GRAMD1C GSAP HACD3 HERC5 HIP1 HIPK3 HMG20B HMGN4 HMOX1
HNMT HPS5 HSPA13 HTATIP2 HTR2B IFI16 IFI44L IFI6 IFIH1 IFIT5 IFNGR1 IFNGR2 IFRD2 IL15 ISG20 ITGA5 ITPR3 KANK1 KCNN4 KIF1A KRT14 KRT17 KYNU L1CAM LAMB3
LAT2 LDOC1 LEPR LGALS1 LGALS4 LGR5 LITAF LMAN1 MAFF MAGT1 MAP1LC3B MCAM MCTP1 MFAP5 MGLL MICALL1 MME MMP12 MMP3 MMP7 MPZL2 MSN MXI1 MYC MYOF
NAE1 NAV2 NPIPB3 NPY1R NR4A2 NT5C2 NT5DC2 NT5E NTAN1 P2RY14 PALMD PCK2 PDE4B PDLIM5 PDZK1 PELI1 PGAM1 PHLDA2 PIEZO1 PJA2 PLOD2 PMAIP1 PPP1R3C PPP1R9A PROM1
PSMB8 PYCR1 PYROXD1 R3HDM4 RBP4 RIOK3 RIPK2 RLN1 RND3 RNF128 RNF13 RPS4Y1 SARAF SC5D SCN3A SCUBE2 SDC2 SELENOW SEMA6A SENP6 SERPINA3 SH3BGRL SLC16A1 SLC17A5 SLC35E1
SLC39A6 SLC39A8 SLC43A3 SLC7A11 SORBS1 SPART SPOCK1 SPR SQOR SRI STK26 TANK TBC1D9 TBL1X TCEAL2 TCIM TDRD7 TF TFF1 TFPI TGFA TGIF1 TLR4 TMED7 TMEM43
TNC TPBG TRAF5 TRAPPC3 TRAPPC4 TRIM22 TSC22D3 TUBB2B TUBB6 TXNIP UBA6 UFM1 VNN1 WASHC4 WDFY3 WEE1 WSB1 YIPF5 ZNF32 ZNF91
